Phenylephrine (hydrochloride)_LoVo
Homo sapiens, Harmonizome dataset Tahoe Therapeutics Tahoe 100M Perturbation Atlas

Phenylephrine (hydrochloride) perturbation in LoVo cell line (Tahoe Therapeutics)

Set type: drug perturbation
Association: gene-drug perturbation associations by differential expression of gene following drug perturbation
Measurement: gene expression by RNA-seq

Increased expression (100):
MDM2, EPS8, VCL, ITPRID2, PTPRR, CALB1, SLCO1B3, NPM1, DSCAM, ITGA2, TXNRD1, EZR, RPL4, GFPT1, DSPP, FLNB, EIF1, CANX, GPRC5A, GOLGA4, SLC7A11, ARHGAP5, SHROOM3, PABPC1, TNFRSF21,
LMO7, AREG, EREG, BTBD9, GCNT3, GARS1, BACE2, NAMPT, KCNK1, EEF1A1, HSP90AB1, YME1L1, TTC3, PTEN, RFX3, MYO6, P4HA1, OGA, SEC31A, CALU, ATXN1, SPTBN1, EXT1, ITGA6, PPP1CC,
TJP1, TRIM31, PGK1, TMTC2, TSPAN8, TMF1, ARHGEF12, FAT1, CCSER1, LRRC1, KIF5B, NIPBL, CXADR, COPB1, SUCO, HERC1, UGT1A6, AFDN, ESYT2, XPOT, SMG1, PTPN13, DSG3, ACTN4, GSK3B,
USP34, USP15, CLTC, RAD21, CORO1C, EPRS1, SKAP2, TNFRSF10B, FOXO1, ARHGAP26, TAF1D, XPC, ZC3H11A, GLG1, PHF3, SRP54, KDM3A, ANKIB1, CCNG1, PLAUR, KLF3, TMEM41B, TBC1D15, ERRFI1, TNFAIP8

Decreased expression (100):
- RPLP1 (ribosomal protein lateral stalk subunit P1)
- RPS6 (ribosomal protein S6)
- THSD4 (thrombospondin type 1 domain containing 4)
- GMDS (GDP-mannose 4,6-dehydratase)
- HSP90AA1 (heat shock protein 90 alpha family class A member 1)
- TMSB10 (thymosin beta 10)
- RPL23 (ribosomal protein L23)
- EEF2 (eukaryotic translation elongation factor 2)
- CTBP2 (C-terminal binding protein 2)
- PDE4D (phosphodiesterase 4D)
- HSP90B1 (heat shock protein 90 beta family member 1)
- SLC12A2 (solute carrier family 12 member 2)
- PTMA (prothymosin alpha)
- CD55 (CD55 molecule (Cromer blood group))
- RPL37A (ribosomal protein L37a)
- RPS19 (ribosomal protein S19)
- RPS14 (ribosomal protein S14)
- SPINK13 (serine peptidase inhibitor Kazal type 13)
- RPL34 (ribosomal protein L34)
- MSI2 (musashi RNA binding protein 2)
- RPS17 (ribosomal protein S17)
- HNRNPA2B1 (heterogeneous nuclear ribonucleoprotein A2/B1)
- RPS24 (ribosomal protein S24)
- RPS8 (ribosomal protein S8)
- MT2A (metallothionein 2A)
- RPLP2 (ribosomal protein lateral stalk subunit P2)
- RPL35A (ribosomal protein L35a)
- HMGA1 (high mobility group AT-hook 1)
- RPL28 (ribosomal protein L28)
- RPS29 (ribosomal protein S29)
- RPL36 (ribosomal protein L36)
- PTPRG (protein tyrosine phosphatase receptor type G)
- PCBP2 (poly(rC) binding protein 2)
- RPS20 (ribosomal protein S20)
- GAPDH (glyceraldehyde-3-phosphate dehydrogenase)
- CATSPERB (catsper channel auxiliary subunit beta)
- SPON1 (spondin 1)
- S100A9 (S100 calcium binding protein A9)
- WWOX (WW domain containing oxidoreductase)
- RPS25 (ribosomal protein S25)
- RPS3 (ribosomal protein S3)
- CUX1 (cut like homeobox 1)
- RPL9 (ribosomal protein L9)
- RPS23 (ribosomal protein S23)
- OAS3 (2'-5'-oligoadenylate synthetase 3)
- ZSWIM6 (zinc finger SWIM-type containing 6)
- ITGB4 (integrin subunit beta 4)
- DIAPH1 (diaphanous related formin 1)
- DCBLD2 (discoidin, CUB and LCCL domain containing 2)
- RPS21 (ribosomal protein S21)
- POTEF (POTE ankyrin domain family member F)
- TPT1 (tumor protein, translationally-controlled 1)
- FOXP1 (forkhead box P1)
- RIMKLB (ribosomal modification protein rimK like family member B)
- RPL31 (ribosomal protein L31)
- EIF5B (eukaryotic translation initiation factor 5B)
- PYGB (glycogen phosphorylase B)
- RAD51B (RAD51 paralog B)
- SP100 (SP100 nuclear body protein)
- RPL35 (ribosomal protein L35)
- NRXN3 (neurexin 3)
- RPS11 (ribosomal protein S11)
- RPL38 (ribosomal protein L38)
- LRPPRC (leucine rich pentatricopeptide repeat containing)
- FOXK1 (forkhead box K1)
- RABGEF1 (RAB guanine nucleotide exchange factor 1)
- IFITM3 (interferon induced transmembrane protein 3)
- RAB7A (RAB7A, member RAS oncogene family)
- GNAS (GNAS complex locus)
- NPSR1 (neuropeptide S receptor 1)
- YBX1 (Y-box binding protein 1)
- RACK1 (receptor for activated C kinase 1)
- PPP3CA (protein phosphatase 3 catalytic subunit alpha)
- IFI6 (interferon alpha inducible protein 6)
- RCOR1 (REST corepressor 1)
- RPS12 (ribosomal protein S12)
- PRKDC (protein kinase, DNA-activated, catalytic subunit)
- RPL19 (ribosomal protein L19)
- FRMD5 (FERM domain containing 5)
- RPL13A (ribosomal protein L13a)
- RPS5 (ribosomal protein S5)
- TRAPPC9 (trafficking protein particle complex subunit 9)
- GBE1 (1,4-alpha-glucan branching enzyme 1)
- BZW2 (basic leucine zipper and W2 domains 2)
- MX1 (MX dynamin like GTPase 1)
- CMSS1 (cms1 ribosomal small subunit homolog)
- NABP1 (nucleic acid binding protein 1)
- PSD3 (pleckstrin and Sec7 domain containing 3)
- RPL27 (ribosomal protein L27)
- OLA1 (Obg like ATPase 1)
- ADAR (adenosine deaminase RNA specific)
- LOC112694756 (uncharaterized LOC112694756)
- GAB2 (GRB2 associated binding protein 2)
- SLCO1B3-SLCO1B7 (SLCO1B3-SLCO1B7 readthrough)
- FNDC3B (fibronectin type III domain containing 3B)
- EGR1 (early growth response 1)
- RBM25 (RNA binding motif protein 25)
- FHIT (fragile histidine triad diadenosine triphosphatase)
- FGD4 (FYVE, RhoGEF and PH domain containing 4)
- RPL36A (ribosomal protein L36a)
